# LJP006 MCF10A 24H-PD-0325901-1.11

Organism: Homo sapiens
Source: Enrichr library LINCS L1000 Chem Pert
Set type: genes differentially expressed after treatment with a drug or compound
Resource: https://clue.io/

Up-regulated or higher (166):
ABCG1 ACKR3 ADIRF AHNAK AKR1C1 AKR1C2 AKR1C3 ALCAM ALDH2 ALDH3A1 ALDH3A2 ANXA4 AOPEP APOL1 ARL6IP5 ASS1 ATP2B4 BBX BLVRB BNIP3L BTG1 BTG2 C3 CAPN1 CARMIL1
CBLB CD24 CD47 CD55 CDKN1C CFB CFD COL1A1 COL4A5 CRIP1 CSTA CTSD CXCL5 CYB5A CYP4B1 DCN DDR1 DNAJB2 DNASE2 EFNA1 EHD3 EMP2 EPHX1 F13A1 FABP3
FAXDC2 FBLN1 FHL1 FILIP1L FOLR1 FOSL2 FOXO3 FXYD3 GAA GABARAPL1 GLUL GM2A GPNMB GPX2 GRN GSN H2AC6 H2BC12 H2BC5 HBB HCAR3 HLA-B HLA-E HSPB8 IFI27
IGFBP3 IL1B ISG15 ITGAV KRT8 KYNU LAMP2 LCN2 LDOC1 LGALS3BP LIMCH1 LITAF LTB MEIS1 MME MMP7 MTSS1 MUC1 MVP MXI1 MXRA5 NCF2 NDRG1 NEBL NUPR1
OLR1 OPLAH OPTN ORAI3 P4HTM PAM PAPSS2 PBXIP1 PDCD4 PDGFD PDZK1IP1 PGGHG PHACTR2 PIK3C2B PNRC1 PPL PTGES PYCARD RARRES1 RASSF2 RPL31 S100A14 S100A4 SCARB1 SCD
SCGB1A1 SCNN1A SCPEP1 SH3BGRL SH3YL1 SLC16A7 SLC34A2 SLPI SPINT1 SPINT2 STAT3 STOM STXBP2 SULF1 SYBU SYNE2 TCEAL4 TENT5A TGFBR3 TM7SF2 TMEM59 TNFSF10 TNNC1 TNS1 TNS3
TP53I3 TPM1 TPM2 TRIM16 TRIM22 TRIM29 TSC22D3 TUSC3 VPS51 VTCN1 VWA5A WBP1L WFDC2 YPEL5 ZBTB16 ZSCAN31

Down-regulated or lower (181):
ACD, ANO1, ANP32E, ASF1B, ASPM, ATAD2, AURKA, AURKB, BIRC5, BRCA1, BUB1, CCL19, CCNA2, CCNB2, CCND1, CCNF, CDC20, CDC25A, CDC6, CDCA3, CDCA8, CDK1, CDK2, CDKN3, CENPA,
CENPF, CENPN, CENPU, CEP55, CKS1B, COTL1, CSE1L, CXCL14, CXCL9, DBF4, DCK, DHFR, DLGAP5, DNAJC9, DOCK4, DONSON, DTL, DUSP2, DUSP4, DUSP5, DUSP6, EFHD2, EIF4EBP1, ELP5, ESPL1,
ETV5, EXO1, EZH2, FANCG, FANCI, FBXO5, FEN1, FOSL1, FOXM1, GAL, GINS1, GINS2, GTSE1, HBEGF, HJURP, HMGA1, HMGA2, HMGB1, HMGB2, HMMR, IER3, IGF2BP3, ITGB5, KIF11, KIF14,
KIF15, KIF18B, KIF20A, KIF23, KIF4A, LAP3, LBR, LIG1, LMNB1, MAD2L1, MAFF, MALL, MAP4K4, MARCKSL1, MCM10, MCM2, MCM3, MCM4, MCM5, MCM6, MCM7, MELK, MIS18A, MKI67, MMP9,
MYBL2, NAV3, NCAPG, NCAPG2, NCAPH, NDC80, NEIL3, NEK2, NETO2, NFIB, NOP56, NSD2, NT5E, NUP93, NUSAP1, ORC6, PA2G4, PARP2, PBK, PCLAF, PCNA, PHGDH, PHLDA1, PHLDA2, PIMREG,
PLK1, PMAIP1, POLE2, POLR3G, PRC1, PRIM1, PSMC3IP, PTTG1, QDPR, RACGAP1, RAD51AP1, RANBP1, RFC2, RFC3, RFC4, RFC5, RFWD3, RRM1, RRM2, SATB2, SCGB2A2, SCML1, SEPTIN11, SERPINE2, SHCBP1,
SLBP, SLC20A1, SLIT2, SMC4, SPC25, SPDL1, SPRY2, SRM, STEAP1, STMN1, STX1A, SUV39H1, TACC3, TIPIN, TMEM97, TMPO, TOP2A, TPX2, TRIP13, TTK, TUBB4B, TYMS, UAP1, UBE2C, UBE2S,
UPP1, USP1, VRK1, WARS1, YKT6, ZWINT
